Organism: Homo sapiens
Source: Enrichr library LINCS L1000 Chem Pert
Set type: genes differentially expressed after treatment with a drug or compound
Resource: https://clue.io/

Up-regulated or higher (120):
TRMO, VWA7, CCDC59, SYNGR3, HHLA1, AKR1C2, CRELD2, CDH3, C5, SYK, ITGB1BP1, RNF34, MAT2A, STIMATE, CREBL2, ITGB5, FOXC2, DTL, ABHD2, IGHM, CCL25, KLHL27, EDEM3, COL1A1, DDX18,
EPN2, PCLAF, LMX1B, MELK, TATDN2, ABR, APOE, RPA2, DNMT3L, ZNF586, GAPDH, PROS1, HSPH1, EFNA3, CDHR1, ASRGL1, SPACA9, NPM1, PAX8, PTK2B, INVS, NR0B1, RFC5, CACNA1G, NREP,
BSPRY, FRS3, LAP3, DAP, BTNL2, MPC2, ERLIN1, FOXRED2, ABI3BP, TCERG1, UTP25, RERE, UBQLN2, HSD17B11, DICER1, ZNF512B, FSCN1, YME1L1, NOSIP, OAT, FHIP2B, JPT2, PMM2, CLCNKB, HOMER2,
MVB12B, CCDC144A, ACP1, HNF4G, IGLV6-57, ABI2, CNTN1, ERG, AGO2, IRS4, EZH1, CALM3, EP300, WASHC3, PKP3, PLA2G2E, CBLL1, POLE2, CCND1, HSP90B1, IL17RC, PPFIBP1, IPPK, CRTAP, TMEM39B,
FUT1, BTF3P11, PRCP, PLS1, SCCPDH, TRAP1, ADCYAP1, NR0B2, MAIP1, HIGD2A, RECK, CEP76, TBC1D1, C11orf71, HADH, CLN3, HIGD1B, RPS5, ITGB6, MPIG6B

Down-regulated or lower (246):
ZC2HC1C, ARHGAP33, DLX4, CMA1, NTRK2, CDK10, ACOT13, IKBKE, PIK3R3, COL10A1, ATP8B2, F7, GNB3, CD84, CSGALNACT2, CETP, DAG1, ASS1, H2AC8, ASB1, MYL9, WASF3, PRDM2, AJAP1, AKT1,
DNAJC9, BCL7A, CES3, PUM2, APAF1, PRUNE1, ABCD1, AP4S1, H2BC5, ADCY1, CD69, BBIP1, DAXX, ELMO1, ACTA1, EPHA4, ANKRD36BP2, GTF2A1, ASPH, ARSB, BNC1, GPATCH3, AP1S1, EYA2, CDC25A,
INPP1, HES1, CD86, GHR, COPE, FBXW4P1, HNRNPC, HROB, CNPY2, ACSBG1, ARHGDIB, CD1E, AICDA, ASAP3, GPR25, NIBAN1, ADGRB3, RPA1, CABP1, NPRL3, CHIC2, NT5DC2, CEACAM5, ST3GAL5, PSME2,
CYP2D6, PSMG1, NRXN2, FCAR, REEP4, RPN1, DYRK1B, DLD, COPB2, SUGCT, CD6, PPP1R7, DNAH3, PTPRC, NENF, AAK1, BCAT1, CLTCL1, CPNE6, AHCYL2, ADGRE3, CLN3, FGF18, ANKLE2, DBN1,
FUT2, ARID1A, HLA-DMA, GRK3, HBB, PLXNC1, GMPR2, CDC42SE1, RAB11FIP2, GMIP, PPP1R13B, ADRB3, GML, BRIX1, FXR2, COA1, ARMC8, APPBP2, COL4A6, GFI1B, HTR5A, ARL1, KIFBP, ATF7IP, GK,
ALOX12, OXCT1, CNTLN, SACK1E, KCNN2, FLJ11292, FERMT2, COPZ1, CHRNA4, CDC14A, BCL6, GPX7, CYB5R2, TIMM17B, ATP6V1D, HNRNPL, AP1S2, CALR, LHCGR, LINC00574, SPINK2, COL5A1, CCNC, CRYBB1, CPSF7,
ALPL, CD27, CENPA, IDH3G, TGFBR2, AMH, ADO, DCAKD, CDKN2D, GPLD1, ATRX, ARHGEF40, CDH18, FRAT2, CAPRIN2, PEBP1, GRAMD1C, RETREG2, DNAJC1, RC3H2, PTPN1, ATP5MJ, ESRRA, AMD1, PTK2,
POU4F2, CTSE, CIAO1, DUSP3, LAGE3, NALF2, CASK, ASMTL, CD47, ABHD2, ARHGAP25, FUBP1, DSCC1, CDC16, H2AC6, SHC1, PIGB, ANKHD1, POU4F3, CADM4, C22orf31, FAM149B1, DYNLL1, ASIC2, ALAD,
ANXA3, RPL23AP7, ACTR5, ARHGEF10, TEDC2, LSR, AGBL5, COX5B, ADAM5, CDK2, GUCY1A2, POP4, ATP6V0A2, ATP8B4, CDKL5, ACTB, BCLAF1, BOP1, SPRING1, FXYD3, ITGB5, IGF2R, BHMT2, BCAR3, GMNN,
H2AZ2, CRK, GABRG2, ECEL1, CACNA2D1, EIF4G1, CEP57, NUMA1, AP1M2, WEE1, BRCA2, DFFB, NDUFS3, RADX, EBP, STAT5B, DEGS1, CDC14B, CACNA1I, GUCA2B, FRAT1

Set: CPC006 A375 24H-sirolimus-10.0
